Gene set: BD-07-IW65_10uM
Species: Homo sapiens
Database: Harmonizome dataset NIBR DRUG-seq U2OS MoA Box Gene Expression Profiles
Description: Dose=10uM (Novartis)
Set type: drug perturbation
Association: gene-drug perturbation associations by differential expression of gene following drug perturbation
Measurement: gene expression by RNA-seq

Increased expression (6):
- RPS16 (ribosomal protein S16)
- PGA3 (pepsinogen A3)
- PLIN5 (perilipin 5)
- DAD1 (defender against cell death 1)
- VPS4A (vacuolar protein sorting 4 homolog A)
- MYL6 (myosin light chain 6)

Decreased expression (1):
METTL1
